Gene set: OXER1 knockdown 96h A549
Species: Homo sapiens
Database: Enrichr library L1000 Kinase and GPCR Perturbations
Set type: genes differentially expressed after knockdown, knockout, mutation or overexpression of the named gene
Resource: https://clue.io/

Up-regulated or higher (300):
ANKFY1, C14ORF56, PPIEL, SLC11A1, RPL7, OR2S2, ELAC2, GRM7, PGBD5, SYCE1L, NPR2, DOP1B, ERCC5, DHRS7, B3GNT3, NFKB2, KRT35, SCAI, MEP1B, UQCRB, HESX1, TBX5, ZNF536, TRAPPC13, GPR21,
CZIB, SSX7, GON4L, BMP8B, GPR52, ZNF394, ADAT1, LINC00328, ZNF783, CDH1, WSCD2, ZCWPW1, MTNR1A, ACSL6, LARP1, EID1, ZC3H3, ZFHX2, SLC4A5, H2BC12, KIR3DX1, MFN1, CTLA4, TNFRSF4, HTR1A,
ZNF839, KLF1, GLRA1, EDN2, CSNK1A1, PPP1R2, LOC100134713, PDZRN4, CDC40, PTH, RANBP2, C8orf44, PLIN2, NYX, PSG11, TUB, RAVER2, RARS1, CPQ, NOTCH3, LOC51145, DNAJB14, COPS8, MAPKAPK5-AS1, CFAP74,
AFAP1, FAM106A, FRY, CCDC88A, ZNF280D, SPTB, PDE4D, CCDC87, SLC6A7, TRADD, ZNF614, ACTG1, RFX3, FXR1, SPEF1, MUC3A, TTLL3, DDO, MTRF1L, UROD, H3C6, PDHA1, ADCY1, ZNF343, ZMAT3,
DAPP1, VCPIP1, POM121L9P, CCZ1, DNPH1, TBC1D30, CACNA1G, XRCC2, ATG12, EDA, TRIM10, SCARB1, ATF6, MC1R, PRKCH, LPL, HOXA2, KDM4A, CDK7, AIRIM, ASIP, RPS14P3, GP6, DNAH2, ZNF268,
ST8SIA1, KLRC3, LILRP2, ADARB2, MRNIP, GDF9, TUBGCP4, TMEM183A, TAAR5, REL, MNS1, FZD9, TCAF1, NANS, TDRD3, UCP2, SNAPC3, RAB33B, RNF19A, MUC13, TEX13B, H2BC12L, RXYLT1, RPL6, IFT56,
SERPINB7, BTBD18, TAL1, KIR2DL1, EPB42, LOC100294145, ATP5F1E, CCT8L2, MYO7A, SLC6A5, FRYL, BPGM, LTF, NPHP1, HLA-F, ULBP1, SP140L, ZFAND1, TAGLN2, ARHGEF15, TAS2R8, DENND6B, CASQ2, LEMD3, PSMA5,
IL11RA, PPY2P, ZIC4, BBS9, PCDH11Y, IFNA16, GP9, DLEC1, GREB1L, ZNF221, SPTBN5, QTRT1, CNOT8, MGC13053, TESK2, DPEP3, SMARCC2, GTF3C3, GTF3C5, SNX7, TCFL5, C14orf93, PDE4C, HOXC4, CTSW,
CABP5, RALGDS, RUNX1T1, TNK2, PHF20L1, THAP9, ABCA7, ADAMTS12, BOP1, ACKR4, ZNF471, GIT2, SYT12, ASTN1, THUMPD1, CSN3, NPAP1, DNAI7, PODNL1, ANXA2P3, ZC3H7B, IQCH, MYT1, CYTH4, ARHGAP6,
CMKLR2, C10orf95, HFE, LOC100507284, GPR75, EEF1B2, WNT1, KLHL35, LCMT2, TENT4A, COX5A, RPL13, HTRA2, MYO7B, PAX1, IL5RA, ACAN, POLL, ZNF205-AS1, RPL5, YWHAZ, CLN8, BCAN, GLRX, ELOVL5,
MEST, NKIRAS2, PAIP1, RPS3A, RRP12, CBX8, FOXJ1, SSX3, ZNF287, RGS6, PRY, EIF5B, PRUNE1, PPCS, ETV3, PFKFB2, CNBP, ACAP2, FNDC8, ATP9A, ELL2, C1R, DOCK1, DCAF13, LTK,
RPL9, PIGL, IL21, HSPBP1, MTMR8, UBXN7, WNT16, RPS7, FCGR1BP, DRICH1, GLB1L, DELE1, ZSCAN26, PRKN, WDR70, KHDC4, MCF2L-AS1, PRKCA, LINC01558, TJP3, SCMH1, GTPBP1, CA11, ACOX3, RAC1

Down-regulated or lower (300):
KLHDC10, LILRA2, CAVIN3, TAFAZZIN, ZBED5, MAPKAPK2, PTGDR, SLC8B1, CDK2AP1, BTF3P11, GOSR2, ID1, TMEM254, BORA, CDS1, TBC1D29P, EXTL3, GPR135, EDDM3A, MCTS1, DAZAP1, A1CF, GINS1, TP53TG5, HAS2,
B3GNT4, GPX1, PPP4R2, KIF5C, UBE2D1, CEP55, CYLC1, BCS1L, RAD51, GGCX, EOLA1, LEFTY1, DUOX1, BTN2A3P, SPATA31C2, RCE1, GJB3, VPS26A, TOP3A, SIDT2, ARRB1, DDX51, GTF2A1, CSNK1G2, NABP2,
SRRM1, KANK3, PAK1, FOXM1, SMAGP, KALRN, MAPKAP1, COX6A1, CHST3, SH3GL1, RNF8, SLC25A40, RPS24, CELSR2, RASGRP2, GCGR, OTUD7B, ERH, CRH, SLC18A2, IRAK1, OR2J2, TRIM36, BEAN1, SARDH,
DDC, SKI, ATG13, FABP2, ABCG4, ADAM10, PTH1R, TAF13, SYNJ2BP, OBI1, TTK, H4C6, TIMM10, GPN2, GPR25, CRX, PIGV, GOT2, LMO1, PANK3, CLTB, PEX5, ATP1B1, ETNK2, SEC14L4,
CARHSP1, ATP2C2, ZNF574, MAT1A, LIN7B, TXNRD1, RFXAP, PIWIL1, MECR, IFNA10, GLUD1, BORCS8, APP, SLC5A12, PCBD1, SPTLC3, KIF1C, NPIPA1, GATA6, FAABTP, ZNF180, SIPA1L3, GTF2A2, ADRA1A, IGKV1-5,
KPNA3, SDAD1, ARK2N, MAGEH1, CTIF, ANAPC13, EBP, STK24, RSF1, GLP1R, RUNX1, CHAF1A, LGALS4, CYP3A43, TRIP13, MRPS14, CDCA8, ASCL2, ZNF507, KLKB1, NMRK2, PLAA, C4BPA, PSMC3, STAMBPL1,
SHCBP1, SLC17A2, FKRP, CARS2, GFRA3, LSM1, IGF1R, CDK5R2, GRTP1, SNX16, KIAA0040, PSEN2, ARFGAP2, LRAT, SYNJ2, TTC23, USP11, DCAF11, NIPBL, FUT5, GABPA, IGLV6-57, DBH, P2RX5, MAP3K1,
TRMT61A, SPTBN2, MAFB, MASP2, PROC, PTPRJ, ATP5F1A, H1-1, TMCO1, ABCG5, CHST12, TAX1BP3, POLR2E, MAMLD1, IKBKG, EYA3, TNFRSF10D, RPS28, LPA, LOC399904, MAGEB4, PLK4, CKAP5, PXDN, SLC66A1,
SYDE1, SMO, ENDOU, ROS1, HMOX2, SPSB3, MCM3, MTMR9, KIDINS220, ARMC8, POP7, CYREN, ZNF227, GNAI1, COL18A1, CRNN, TRAM2, SZRD1, IHH, C3orf52, PPARA, SCN7A, PHF7, SLC35C1, CEP170B,
ZWILCH, TACC1, NIN, ABHD17B, ASPHD1, RRH, HR, PPP1R11, EIF3K, TBL2, PHOX2B, EOLA2, CHCHD2, CSRP1, SMG6, NHEJ1, KAT8, MAPK11, CYP20A1, DESI1, HPGD, SALL1, CAVIN1, TXN2, DYRK2,
GLI2, KLK13, ADAM23, RCC1L, GFOD3P, PHOX2A, NCOA2, SLC35A5, CRACDL, RNPEPL1, ACSS3, KLF12, WNT2B, TRIB3, IGFALS, SLC2A2, CD79B, ASAP3, NACA2, TGM1, RANBP1, ARMC6, HS3ST1, CD72, SNTG2,
HTR7P1, C8A, TNFAIP1, PUF60, ORC5, CDR2L, ADCY8, AGPS, AMBP, AMN, LSM5, GPALPP1, MLYCD, AAMDC, SPAG11B, TPGS2, BPNT2, GOLGA2P5, SHROOM2, HTATIP2, SMAD6, NOL9, ZNF814, TPI1, RDH16
